# 1-Naphthyl Isothiocyanate-30 mg/kg in Corn Oil-Rat-Bone marrow-0.25d

Organism: Rattus norvegicus
Source: Enrichr library DrugMatrix
Set type: genes differentially expressed in rat or human cells and tissues after a compound
Resource: https://ntp.niehs.nih.gov/drugmatrix/

Up-regulated or higher (298):
Psma6, Nudt16l1, Zfp36l2, Adgre5, Bud23, Fbxo9, Baz1b, Ndufb10, Oxa1l, Samm50, Psme4, Bzw1, Rgr, RGD1563521, Son, Cd74, Limd2, Rraga, Ypel3, Per1, Cnn2, Creb1, Dennd5a, Rexo2, Rbm22,
Rpl12, Pnrc2, Ccl6, HIST1H4B, Ppp1ca, Rpl39, Rmnd5a, Fbxo7, Eif4e2, Hp, Amfr, Prkd2, Psme1, Gtf3c1, Ddx54, Tprg1l, Rcor1, Apoa1, Stmp1, RT1-DMb, Hmgb2, Pik3cd, Eif2s1, Alox15, Polr2g,
Larp7, Brpf1, Gripap1, Phospho1, Lyl1, Ubald1, Mvd, Bri3, Stradb, Fcnb, Pkib, Cux1-ps1, Etf1, Rpl10a, Cmtm7, Usp5, Serpina3m, Arrdc1, Prf1, Cdk1, Slu7, Rab11a, Tmem134, Itpa, Sms,
Akr1a1, Tomm22, Triobp, Csde1, Acyp1, Ptpn6, Bloc1s2, Septin1, Vdac2, Cdc42, Snx3, Capg, Pgls, Ndufb8, Nsun2, Spc24, Gypc, Bcas2, Sft2d1, Cdc45, Cma1, Pgam1, Wbp2, Ap2m1, Gadd45gip1,
Lcn2, S100a9, Chd4, Copb2, Polr1h, Ythdf1, Hmgn3, Bst1, Pts, Nme1, Tle5, Fcmr, Hmgb1, Cxxc5, Sit1, Anxa1, Marcksl1, RBMXRT, Zfp414, Cox7a2l, Cdv3l1, Asns, Alox5ap, Mcm4, Tram1,
Dhrs1, Map4k2, Gle1, Usp3, Erp29, Psme2, Dusp7, Mgat3, Hspe1, Dennd4b, Use1, Kel, Khk, Stk38, Rps15, Cipc, Fth1, Cnpy3, Nsa2, Fbl, Dhrs11, H1f0, Ubl4a, Lyar, Ptp4a3,
Rpl10, Nup88, Psmb3, Txnip, Npc2, Cog2, Ap1s2, Tmed10, Klf6, Hdac1, Ube2r2, Mrpl9, Rtl8a, Lmo4, Cd47, C1qa, Pcna, Cd37, Hip1r, Hbs1l, Fcf1, Farsb, Snn, Rheb, Snx2,
Brd2, Msrb1, Cd53, Ubqln1, Cib1, Morc3, Pitpnb, Mpst, Rapsn, Nedd8, Med1, Mybl2, Psma1, Kansl2, Irf7, Adprs, Gng2, Gapvd1, Tnpo3, Ankrd13a, Uqcrc2, Lsm14a, Tmem263, Mta2, Cndp1,
Adra1b, Ubqln4, Npm1, Srsf11, Ostf1, Cyb561a3, RT1-Da, Gpsm3, Ndel1, Cd14, Rec114, Ubr7, Ucp2, Slc16a3, Eif3h, Zc3hc1, Rac1, Glmp, Kntc1, Tmpo, Arf5, Bacc1, LOC100912041, Ipo7, Rnf10,
Gga3, Mpnd, Hemgn, Slc35b2, Syk, Bnip3l, Ccni, Orm1, Myadm, Rpl21, Cdca8, Serp1, Tgfbr1, Mpp1, Prdx1, Tcp11l2, Cnp, Hspa8, Cyb5a, LOC685548, Commd8, Lsp1, Polr2i, Diaph1, Chd3,
Ppm1a, Sf3b2, Ddx27, Nucks1, Trappc1, Tbca, Stat2, Bpgm, Ppp1r18, Trrap, Carhsp1, RGD1561181, Tyrobp, Ezr, Trim28, Bola1, Lsm5, Yju2b, Tmcc2, Calm3, Rps19, Med25, Itgb2, Gars1, Clk3,
Mrps12, Tardbp, Creg1, Kif15, Ube2v2, Isca1, Cdkn3, Med10, Glcci1, Ssna1, Papss1, Cybc1, Slc7a9, Arl5c, Blk, Ndufa5, Asic3, Mrpl43, Smox, Gda, Exosc2, Cbx5, Plac8

Down-regulated or lower (302):
Abcb10, Abtb2, Acta2, Adora3, Ahcy, Akap17a, Akt1, Alas2, Als2cl, Anp32e, Araf, Arpc1b, Arrb2, Atp1b3, Atp2b1, Atp5f1c, Atp5mc1, Atp5mc2, Atp5mc3, Atp5mf, Atp6ap2, Babam2, Bcap31, Bin3, Btf3,
C17h6orf62-ps1, C1qb, C1qc, Ca2, Calm2, Cavin2, Cbln2, Ccna2, Ccz1, Cd36, Cd63, Cdc25b, Cdc50a, Cdca4, Cdh1, Ceacam9, Cenpt, Cept1, Cfl1, Chchd3, Chmp5, Chst10, Ciao2b, Cks2, Cltc,
Coq3, Cox5a, Cox7b, Cr1l, Cs, Csrp1, Ctbp1, Ctla2a, Ctsz, Cxcl12, Cyp1a1, Dapk1, Ddx6, Dek, Derl1, Dnajc9, Dnmt1, Dohh, Dot1l, Dstn, Dusp2, Dync1i2, Eef1e1, Eif3a, Eif5,
Emb, Emc3, Esd, Etnk1, Evi2a, F5, Fam117a, Fam120a, Fbxw5, Fcgrt, Fech, Fen1, Fermt3, Fgf9, Fgl2, Fhl1, Flna, Furin, Gabarap, Gatad1, Gdi2, Ggh, Ghdc, Glod5, Glul,
Gmfg, Gnb1, Gp5, Gpha2, Guk1, H2ax, H2az2, Hal, Haus4, Hectd1, HIAT1, Hk1, Hmbs, Hmga2, Hnrnpa1, Hnrnpf, Hnrnpk, Hnrnpm, Hopx, Hprt1, Hrg, Hspa5, Ibsp, Igfbp5, Il16,
Immt, Inhbe, Inpp5b, Iqgap3, Irak1, Kat2b, Katnbl1, Kcna2, Kdelr2, Pnp, Krcc1, Lage3, Lbr, Lcp1, Ldha, Ldhal1, Lgals3bp, Lgalsl, Lig1, Lig4, LOC366772, Lyz2, Mcm5, Memo1, Mfn2,
Mgst1, Minpp1, Mki67, Mmp2, Mrfap1, Mrps5, Mtmr2, Muc17, Myh9, Mylk2, Myo9a, Nap1l1, Ncaph2, Ncln, Ndufb11, Nedd4, Nedd4l, Nfe2, Nisch, Nkg7, Nlgn2, Nme2, Nmnat3, Notch2, Nptxr,
Npy, Nup107, Ogt, Os9, P4hb, Pabir1, Pacc1, Pcbp1, Pck2, Pdia3, Pdlim1, Pecr, Pgap6, Pgk1, Pmpca, Pole4, Pon2, Popdc2, Ppif, Ppp1r9b, Prdx2, Prph, Prr13, Psmd3, Psme3,
Ptpn11, Ptpn18, Rab11b, Rab27a, Rab5if, Rab6a, Rack1, Rad23b, Raly, Ran, Rasa3, Rb1, Rbbp7, Rbm8a, Rbpms2, Rfwd3, Rita1, Rnf130, Rnpc3, Rpia, Rpl23, Rpl29, Rpl32, Rps10, Rps17,
Rps20, Rps3a, Rps6, Rps8, Rpsa, Rrm1, Rrp7a, Rsad2, S100b, Sae1, Sap30bp, Sdcbp, Sdhd, Secisbp2l, Selenof, Selenop, Septin5, Serbp1, Serf2, Sert1, Sf3b3, Sfpq, Sh3bgrl3, Slc25a3, Slc30a9,
Slc40a1, Slc4a1, Slc7a12, Slpi, Smc3, Snrpel1, Snw1, Sparc, Sparcl1, Sptbn1, Srgn, Srsf5, Ssx2ip, Stard7, Stmn1, Strip1, Sub1, Swi5, Tacr1, Tagln2, Tceal8, Tfrc, Tln1, Tln2, Tmed2,
Tmem14c, Tnfsf13, Tollip, Tpm4, Trak2, Tsc22d1, Ttyh3, Tubb4b, Uba2, Ube2b, Ube2j2, Urod, Uso1, Usp14, Usp33, Usp7, Vdac3, Vim, Vps51, Vwf, Wapl, Wdr1, Wdr13, Xpo7, Ybx3,
Ypel4, Zc3h15-ps3
